# Levobupivacaine (hydrochloride)_NCI-H23

Organism: Homo sapiens
Source: Harmonizome dataset Tahoe Therapeutics Tahoe 100M Perturbation Atlas
Set type: drug perturbation
Association: gene-drug perturbation associations by differential expression of gene following drug perturbation
Measurement: gene expression by RNA-seq

Levobupivacaine (hydrochloride) perturbation in NCI-H23 cell line (Tahoe Therapeutics)

Increased expression (100):
KPNA4, HSP90AB1, MCL1, ERO1A, ERRFI1, EEF2, RBM39, CCNL1, POLR2A, DOCK5, RTN4, EEF1A1, PCBP2, CAMTA1, ITGB1, COPA, SLC2A3, HSPA9, TPM3, WAC, ZFC3H1, ATP11A, GBE1, PDE10A, MSN,
TXNRD1, EXT1, HIVEP2, HNRNPC, MYH9, PLEC, RAB7A, ANXA5, FTH1, POTEF, BRD4, SFPQ, HNRNPA1, GPRC5A, TRIP12, NDEL1, KDM2A, AGAP1, UBC, RICTOR, NUP58, AKAP9, CRY1, ZNF207, ARF4,
RAB1A, ANKRD36, RPL3, CAPZA1, DNAJC5, MEF2D, VMP1, NBAS, PRRC2A, PDIA3, OGA, UBE2H, LOC102724023, SF3B1, FOXO3, TRA2A, ATP2A2, MDGA2, MON2, OGT, SMAD3, SRP54, PHLDA1, HERC4, PREPL,
WNK1, ANO6, BIRC6, ADAM17, RSRC2, WWOX, HSPA8, SEC16A, SUPT6H, USP15, FAM168B, USP9X, NUMA1, GSK3B, BRD2, SAP30BP, CTNNB1, SLC4A7, ACBD3, HYOU1, HSP90B1, OSMR, PPFIBP1, OSBPL2, OSBPL9

Decreased expression (100):
TMSB10, RAD51B, PTMA, RPS3, GAPDH, MT2A, SYNE2, TPI1, HSP90AA1, TOP2A, YBX3, KCNQ5, RPS27A, CALM2, RPL12, HMGA2, PDE4D, RPS8, RPL23, RIMS2, VIM, EXOC4, ERC1, MYL12B, RPL26,
ACTG1, TAS2R14, RPL35A, RACK1, RPS29, AKAP12, NAP1L1, CAP1, MKI67, CAVIN1, FTL, MYL12A, ACTR2, AHNAK, NUCKS1, RPLP1, GRAMD1B, WSB1, TM4SF1, RPL34, RPS21, RPL5, CACNA2D1, PITPNC1, RPS10,
RPL19, THOC2, RPL32, SLC25A36, DENND5B, TFPI2, PTPRF, KIF5B, ARL6IP1, RPL17-C18orf32, BPTF, GNAS, NR6A1, TRIO, RPL31, CENPF, TPX2, CUX1, RPL36, RRM2, RPL37, GNB1, RPS12, PPP2R5E, RPLP2,
TRIM56, MTHFD1L, SIPA1L1, EIF2AK2, PRKDC, PHF20, BRCA1, S100A11, ASAP1, RPS6, RPL37A, DST, BASP1, NLGN1, ETV6, RPL18, ITSN1, SPIDR, SSH2, RPL9, IGF1R, BBX, SRP72, TTC28, ZC3HAV1
